Organism: Homo sapiens
Source: Enrichr library LINCS L1000 Chem Pert
Set type: genes differentially expressed after treatment with a drug or compound
Resource: https://clue.io/

Up-regulated or higher (49):
ACSF2 ACTL8 ACTN2 ADH5 ALDOA ANGPT2 ASRGL1 ATP11B ATXN7L1 BCR BEX4 BID BLOC1S1 BRD4 C1orf54 C5 CCL25 CDHR1 CHST5 CROCC CTTN CXCL9 DEFB1 DYRK1B EPN2
ERLIN1 EZH1 FBXL6 GADD45A GDI2 GPATCH8 GRM4 HESX1 HNRNPA3 ITGAE KLK10 LARP4 LOXL1 NCKAP1 PAIP1 PSME4 RAB11B SASH3 SSBP2 ST6GAL1 TM9SF1 TNFRSF11B ULK2 ZNF132

Down-regulated or lower (38):
AAK1, AGL, APMAP, ARID1A, ATP5F1D, ATP6V0C, CARTPT, CDC14B, CDC45, DNAJC28, DNTTIP2, DRAP1, EIF4B, ENPP1, ESR1, FAM234B, GFAP, GOLGB1, HLA-DRA, HNRNPF, HNRNPR, INO80B, KAT7, KHDRBS3, LDB1,
LDLRAP1, LINC00115, NCAPD2, OSBPL7, PMVK, PTPRC, RAB27A, RAP2A, STMN1, SYTL2, TMEM230, WASHC3, ZWILCH

Gene list: CPC009 HEPG2 6H-mls-0435541.0001-10.0
